CPC019 VCAP 24H-BRD-K76691125-10.0
Homo sapiens, Enrichr library LINCS L1000 Chem Pert

Set type: genes differentially expressed after treatment with a drug or compound
Resource: https://clue.io/

Up-regulated or higher (22):
HCG4 FN1 ELP1 ARL3 DOK4 AKR1C1 SBSPON BLOC1S1 ATN1 GYS1 DNAH3 GNA15 RAB31 HNRNPH2 HESX1 RETREG2 ADGRB3 BLNK AURKA FMO2 HADHB CYB5B

Down-regulated or lower (17):
ADCK2, CIZ1, EAPP, EZH2, INHBE, KDM4A, KIF3B, MPP3, NPAS2, NPM1, NPM3, NR2E3, NTRK2, PNLIPRP2, POU3F2, PPP1CA, PSORS1C2
